Set: AE-52-FP96_1uM
Species: Homo sapiens
Database: Harmonizome dataset NIBR DRUG-seq U2OS MoA Box Gene Expression Profiles
Description: Dose=1uM, 1-(4-Chlorophenyl)sulfonyl-2-thiophen-2-ylpyrrolidine, GRM1 antagonist targeting GRM1 (Novartis, 2805672)
Link: https://pubchem.ncbi.nlm.nih.gov/compound/2805672
Set type: drug perturbation
Association: gene-drug perturbation associations by differential expression of gene following drug perturbation
Measurement: gene expression by RNA-seq

Increased expression (41):
- TMEM258 (transmembrane protein 258)
- RHOG (ras homolog family member G)
- GAPDH (glyceraldehyde-3-phosphate dehydrogenase)
- VTA1 (vesicle trafficking 1)
- CDC20 (cell division cycle 20)
- RPS27 (ribosomal protein S27)
- RPS15 (ribosomal protein S15)
- IFITM3 (interferon induced transmembrane protein 3)
- SNRPA (small nuclear ribonucleoprotein polypeptide A)
- NDUFA9 (NADH:ubiquinone oxidoreductase subunit A9)
- PHPT1 (phosphohistidine phosphatase 1)
- HSD17B10 (hydroxysteroid 17-beta dehydrogenase 10)
- COX6B1 (cytochrome c oxidase subunit 6B1)
- APRT (adenine phosphoribosyltransferase)
- MCM4 (minichromosome maintenance complex component 4)
- PSMD12 (proteasome 26S subunit, non-ATPase 12)
- VPS28 (VPS28 subunit of ESCRT-I)
- RPL18A (ribosomal protein L18a)
- EIF5AL1 (eukaryotic translation initiation factor 5A like 1)
- RPL37A (ribosomal protein L37a)
- SSR4 (signal sequence receptor subunit 4)
- SNRPB (small nuclear ribonucleoprotein polypeptides B and B1)
- KRT17 (keratin 17)
- ALG3 (ALG3 alpha-1,3- mannosyltransferase)
- PPDPF (pancreatic progenitor cell differentiation and proliferation factor)
- AP2S1 (adaptor related protein complex 2 subunit sigma 1)
- TRMT112 (tRNA methyltransferase activator subunit 11-2)
- HSPB1 (heat shock protein family B (small) member 1)
- UBB (ubiquitin B)
- ARPC1B (actin related protein 2/3 complex subunit 1B)
- NDUFV1 (NADH:ubiquinone oxidoreductase core subunit V1)
- FUOM (fucose mutarotase)
- TIMM17B (translocase of inner mitochondrial membrane 17B)
- GALK1 (galactokinase 1)
- IPO4 (importin 4)
- PDXK (pyridoxal kinase)
- MVP (major vault protein)
- SCAND1 (SCAN domain containing 1)
- HMGA1 (high mobility group AT-hook 1)
- LMNA (lamin A/C)
- TBCB (tubulin folding cofactor B)

Decreased expression (17):
PUM2 DNAJB11 ATP9B UBXN4 VEZF1 XPC POLR3C SORD SLC7A6 SEPTIN8 DHX35 DDX56 GLRX5 YBX3 HNRNPK RPL32 MAPKAPK5
